Organism: Homo sapiens
Source: Harmonizome dataset NIBR DRUG-seq U2OS MoA Box Gene Expression Profiles
Set type: drug perturbation
Association: gene-drug perturbation associations by differential expression of gene following drug perturbation
Measurement: gene expression by RNA-seq

Increased expression (69):
NNMT, RPL13A, RPL18, NPC2, MRPL13, RPS5, RPS19, IER3, RPL35A, RPS18, PMEPA1, RPL18A, C6orf15, GAS6, C5orf46, RPS3, SMIM29, C19orf33, RPL19, GRN, RPS28, SERPINE1, RPL15, RPL27A, RPL28,
ITGB5, KISS1, TAGLN, RPS27, RPLP0, RPLP1, CCN2, RPS21, GADD45B, CTSL, VPS28, SERF2, RPL29, TIMP1, MT2A, IL18, RPL38, RPL37, RPS9, RPL10A, RPL36, RPS15, CTSB, RPL32, IGFBP7,
CAV1, MZT2A, TMSB10, KRT17, RPLP2, RPL26, RPL3, APRT, S100A13, LONP1, CTSD, LY6E, RPS11, WDR45, RPL7A, COL4A2, C12orf57, INHBA, CCL4L2

Decreased expression (88):
- DDIT4 (DNA damage inducible transcript 4)
- TPI1 (triosephosphate isomerase 1)
- UPP1 (uridine phosphorylase 1)
- TUBB4B (tubulin beta 4B class IVb)
- FDFT1 (farnesyl-diphosphate farnesyltransferase 1)
- SCD (stearoyl-CoA desaturase)
- GSR (glutathione-disulfide reductase)
- DHRS2 (dehydrogenase/reductase 2)
- LDHA (lactate dehydrogenase A)
- AP1M2 (adaptor related protein complex 1 subunit mu 2)
- RRM2 (ribonucleotide reductase regulatory subunit M2)
- PGK1 (phosphoglycerate kinase 1)
- PSMD2 (proteasome 26S subunit ubiquitin receptor, non-ATPase 2)
- LSM10 (LSM10, U7 small nuclear RNA associated)
- CDKN3 (cyclin dependent kinase inhibitor 3)
- SRSF9 (serine and arginine rich splicing factor 9)
- PRDX1 (peroxiredoxin 1)
- MICA (MHC class I polypeptide-related sequence A)
- OAZ1 (ornithine decarboxylase antizyme 1)
- QPRT (quinolinate phosphoribosyltransferase)
- DYNLL1 (dynein light chain LC8-type 1)
- TFDP1 (transcription factor Dp-1)
- NDUFAF8 (NADH:ubiquinone oxidoreductase complex assembly factor 8)
- TUBA1B (tubulin alpha 1b)
- LOC112694756 (uncharaterized LOC112694756)
- HNRNPDL (heterogeneous nuclear ribonucleoprotein D like)
- MAGED1 (MAGE family member D1)
- DYNLT3 (dynein light chain Tctex-type 3)
- YWHAQ (tyrosine 3-monooxygenase/tryptophan 5-monooxygenase activation protein theta)
- DNAJA1 (DnaJ heat shock protein family (Hsp40) member A1)
- LMNA (lamin A/C)
- JPT1 (Jupiter microtubule associated homolog 1)
- DHCR7 (7-dehydrocholesterol reductase)
- JKAMP (JNK1/MAPK8 associated membrane protein)
- DENR (density regulated re-initiation and release factor)
- TUBGCP4 (tubulin gamma complex component 4)
- BIRC5 (baculoviral IAP repeat containing 5)
- COTL1 (coactosin like F-actin binding protein 1)
- TUBB2B (tubulin beta 2B class IIb)
- TRIM16 (tripartite motif containing 16)
- SH3D19 (SH3 domain containing 19)
- KPNA2 (karyopherin subunit alpha 2)
- NDUFC2 (NADH:ubiquinone oxidoreductase subunit C2)
- YBX1 (Y-box binding protein 1)
- GNAI1 (G protein subunit alpha i1)
- TUBB2A (tubulin beta 2A class IIa)
- LAGE3 (L antigen family member 3)
- PCMT1 (protein-L-isoaspartate (D-aspartate) O-methyltransferase)
- C1orf52 (chromosome 1 open reading frame 52)
- FTL (ferritin light chain)
- CLTA (clathrin light chain A)
- SPRYD7 (SPRY domain containing 7)
- RPN1 (ribophorin I)
- PFN1 (profilin 1)
- CLTC (clathrin heavy chain)
- KRT10 (keratin 10)
- SERPINH1 (serpin family H member 1)
- PRELID1 (PRELI domain containing 1)
- ATP6V0B (ATPase H+ transporting V0 subunit b)
- COBL (cordon-bleu WH2 repeat protein)
- ENO2 (enolase 2)
- SOAT2 (sterol O-acyltransferase 2)
- SLC25A21 (solute carrier family 25 member 21)
- SLC35E3 (solute carrier family 35 member E3)
- SEC22A (SEC22 homolog A, vesicle trafficking protein)
- TUBA1C (tubulin alpha 1c)
- KCNJ3 (potassium inwardly rectifying channel subfamily J member 3)
- SEMA4D (semaphorin 4D)
- FLOT1 (flotillin 1)
- PGAM4 (phosphoglycerate mutase family member 4)
- TXNL4A (thioredoxin like 4A)
- ATP5MC3 (ATP synthase membrane subunit c locus 3)
- S100A10 (S100 calcium binding protein A10)
- PPP1R14B (protein phosphatase 1 regulatory inhibitor subunit 14B)
- ITGAE (integrin subunit alpha E)
- BNIP2 (BCL2 interacting protein 2)
- ANXA1 (annexin A1)
- EIF2S1 (eukaryotic translation initiation factor 2 subunit alpha)
- POMP (proteasome maturation protein)
- ARL6IP1 (ARL6 interacting reticulophagy regulator 1)
- GUK1 (guanylate kinase 1)
- ATP6V0C (ATPase H+ transporting V0 subunit c)
- ENO1 (enolase 1)
- TUBB6 (tubulin beta 6 class V)
- SDF2L1 (stromal cell derived factor 2 like 1)
- XRCC6 (X-ray repair cross complementing 6)
- CENPX (centromere protein X)
- FUNDC1 (FUN14 domain containing 1)

Set: BF-49-KQ10_10uM
Dose=10uM, (2S)-1-N-[5-(2-tert-butylpyrimidin-4-yl)-4-methyl-1,3-thiazol-2-yl]pyrrolidine-1,2-dicarboxamide, Selective PI3Kalpha inhibitor targeting PIK3CA (Novartis, 71682651)
Link: https://pubchem.ncbi.nlm.nih.gov/compound/71682651
